BD-81-LB65_1uM
Homo sapiens, Harmonizome dataset NIBR DRUG-seq U2OS MoA Box Gene Expression Profiles

Dose=1uM, Azd-4547, FGFR1 gene inhibitor targeting FGFR1 (Novartis, 51039095)

Link: https://pubchem.ncbi.nlm.nih.gov/compound/51039095
Set type: drug perturbation
Association: gene-drug perturbation associations by differential expression of gene following drug perturbation
Measurement: gene expression by RNA-seq

Increased expression (57):
KRT17 HSPB1 RPS9 PDXK MFAP2 GAPDH RPLP2 TNNI3 LGALS3BP CAVIN1 MAGED2 CRYAB EIF3G TIMP1 KRT81 C1orf198 MYL9 CD151 KRT8 PAFAH1B3 RABAC1 RBP1 CALR PTOV1 MANBAL
PPP1CA WNT6 UBC MZT2B GADD45B GPX4 MDK GSDMD GPC1 OAZ1 CLU SCAND1 MAPKAPK3 SSC4D RPS19 APOBEC3B SELENOM EDN2 RNASEH2C BLVRB NNMT MVP S100A9 TUBB PHPT1
MSRB2 CRIP2 SYNPO CXCL14 BOK FAU TUBA1A

Decreased expression (18):
- COTL1 (coactosin like F-actin binding protein 1)
- MYEOV (myeloma overexpressed)
- CAPN2 (calpain 2)
- ADORA2B (adenosine A2b receptor)
- YBX3 (Y-box binding protein 3)
- MUS81 (MUS81 structure-specific endonuclease subunit)
- U2SURP (U2 snRNP associated SURP domain containing)
- FOXD1 (forkhead box D1)
- ACYP1 (acylphosphatase 1)
- RAN (RAN, member RAS oncogene family)
- EIF4EBP1 (eukaryotic translation initiation factor 4E binding protein 1)
- CMTM3 (CKLF like MARVEL transmembrane domain containing 3)
- NDUFAF8 (NADH:ubiquinone oxidoreductase complex assembly factor 8)
- ZC3H15 (zinc finger CCCH-type containing 15)
- SLC25A4 (solute carrier family 25 member 4)
- RTCB (RNA 2',3'-cyclic phosphate and 5'-OH ligase)
- MTHFD2 (methylenetetrahydrofolate dehydrogenase (NADP+ dependent) 2, methenyltetrahydrofolate cyclohydrolase)
- ITGAV (integrin subunit alpha V)
